# Lumateperone (tosylate)_LS 180

Organism: Homo sapiens
Source: Harmonizome dataset Tahoe Therapeutics Tahoe 100M Perturbation Atlas
Set type: drug perturbation
Association: gene-drug perturbation associations by differential expression of gene following drug perturbation
Measurement: gene expression by RNA-seq

Lumateperone (tosylate) perturbation in LS 180 cell line (Tahoe Therapeutics)

Increased expression (100):
ASPH, LMO7, SPTBN1, FAT1, HSP90AA1, LAMA4, VCL, LOC102724023, MT2A, AREG, EZR, EXT1, LDHA, ERRFI1, MBNL1, PPP3CA, ECT2, ITGA2, HNRNPH1, PRELID2, DSPP, LAMC2, TNFRSF21, CENPF, KLF5,
DCBLD2, SPTAN1, AKAP13, MYO5B, PDLIM5, HMGB2, HNRNPA2B1, MACF1, TBC1D8, HIVEP2, SLCO1B3-SLCO1B7, GAREM1, NPM1, POF1B, NAB1, NCEH1, CALM1, CLCN3, STT3B, DYNC1H1, MUC13, POTEF, PITPNC1, CEMIP, ANXA1,
ACTG1, KRT18, RPS12, HSP90B1, CYP3A5, JARID2, LRCH1, SMAD3, SLC12A2, LURAP1L, CEMIP2, SLC38A2, TCF7L2, PGK1, ARL6IP1, RRM2, EFNB2, KRT19, MYOF, PRR5L, CTNNB1, EPB41L2, RPS3, USP53, TPR,
MARCHF3, ENO1, HSPA8, TUBB4B, IFRD1, TOP2A, PDIA4, MT1E, ATP2A2, UACA, PPP1R15A, MYL6, PLEKHA6, EGFR, SVIL, SOX9, DIAPH3, INTS6, FTL, EPHA4, ANLN, USP9X, ADARB1, PDZD8, GLS2

Decreased expression (100):
- MUC6 (mucin 6, oligomeric mucus/gel-forming (gene/pseudogene))
- NPSR1 (neuropeptide S receptor 1)
- GPHN (gephyrin)
- MUC5AC (mucin 5AC, oligomeric mucus/gel-forming)
- SLC7A11 (solute carrier family 7 member 11)
- ATP1B1 (ATPase Na+/K+ transporting subunit beta 1)
- PABPC1 (poly(A) binding protein cytoplasmic 1)
- NALF1 (NALCN channel auxiliary factor 1)
- GAPDH (glyceraldehyde-3-phosphate dehydrogenase)
- PTMA (prothymosin alpha)
- RPS6 (ribosomal protein S6)
- P4HA1 (prolyl 4-hydroxylase subunit alpha 1)
- GOLGA4 (golgin A4)
- PIGR (polymeric immunoglobulin receptor)
- AGAP1 (ArfGAP with GTPase domain, ankyrin repeat and PH domain 1)
- CD46 (CD46 molecule)
- TMSB10 (thymosin beta 10)
- PPARG (peroxisome proliferator activated receptor gamma)
- MDM2 (MDM2 proto-oncogene)
- PRSS3 (serine protease 3)
- RREB1 (ras responsive element binding protein 1)
- KDM7A (lysine demethylase 7A)
- EEF2 (eukaryotic translation elongation factor 2)
- FTH1 (ferritin heavy chain 1)
- BIRC6 (baculoviral IAP repeat containing 6)
- PHLDA1 (pleckstrin homology like domain family A member 1)
- MUC17 (mucin 17, cell surface associated)
- ITGB4 (integrin subunit beta 4)
- SCD (stearoyl-CoA desaturase)
- CALB1 (calbindin 1)
- ALCAM (activated leukocyte cell adhesion molecule)
- ZFAND3 (zinc finger AN1-type containing 3)
- TFF3 (trefoil factor 3)
- MED13L (mediator complex subunit 13L)
- NCOR1 (nuclear receptor corepressor 1)
- NFIA (nuclear factor I A)
- S100A6 (S100 calcium binding protein A6)
- BCAT1 (branched chain amino acid transaminase 1)
- RBPJ (recombination signal binding protein for immunoglobulin kappa J region)
- TNFRSF10B (TNF receptor superfamily member 10b)
- KMT2C (lysine methyltransferase 2C)
- ABHD2 (abhydrolase domain containing 2, acylglycerol lipase)
- FLNB (filamin B)
- HMGA1 (high mobility group AT-hook 1)
- FAM13A (family with sequence similarity 13 member A)
- PTEN (phosphatase and tensin homolog)
- KLF3 (KLF transcription factor 3)
- RPL34 (ribosomal protein L34)
- VEGFA (vascular endothelial growth factor A)
- MUC5B (mucin 5B, oligomeric mucus/gel-forming)
- PTBP3 (polypyrimidine tract binding protein 3)
- APBB2 (amyloid beta precursor protein binding family B member 2)
- NDRG1 (N-myc downstream regulated 1)
- GCC2 (GRIP and coiled-coil domain containing 2)
- TNS4 (tensin 4)
- SBF2 (SET binding factor 2)
- ANKRD17 (ankyrin repeat domain 17)
- ZCCHC7 (zinc finger CCHC-type containing 7)
- RNF43 (ring finger protein 43)
- ESYT2 (extended synaptotagmin 2)
- N4BP2L2 (NEDD4 binding protein 2 like 2)
- FOXP1 (forkhead box P1)
- PDIA3 (protein disulfide isomerase family A member 3)
- PTPRR (protein tyrosine phosphatase receptor type R)
- CDC42BPA (CDC42 binding protein kinase alpha)
- BAIAP2L1 (BAR/IMD domain containing adaptor protein 2 like 1)
- LOC112694756 (uncharaterized LOC112694756)
- COG5 (component of oligomeric golgi complex 5)
- IBTK (inhibitor of Bruton tyrosine kinase)
- IARS1 (isoleucyl-tRNA synthetase 1)
- MSI2 (musashi RNA binding protein 2)
- AGR2 (anterior gradient 2, protein disulphide isomerase family member)
- PAN3 (poly(A) specific ribonuclease subunit PAN3)
- BTBD9 (BTB domain containing 9)
- SETD5 (SET domain containing 5)
- RPS23 (ribosomal protein S23)
- SLC35A3 (solute carrier family 35 member A3)
- HSD17B12 (hydroxysteroid 17-beta dehydrogenase 12)
- TAX1BP1 (Tax1 binding protein 1)
- USP3 (ubiquitin specific peptidase 3)
- FNBP1L (formin binding protein 1 like)
- ETS2 (ETS proto-oncogene 2, transcription factor)
- AVL9 (AVL9 cell migration associated)
- DNM2 (dynamin 2)
- RPL5 (ribosomal protein L5)
- GTF2IRD1 (GTF2I repeat domain containing 1)
- TFF1 (trefoil factor 1)
- GDF15 (growth differentiation factor 15)
- FNDC3B (fibronectin type III domain containing 3B)
- PNISR (PNN interacting serine and arginine rich protein)
- ITFG1 (integrin alpha FG-GAP repeat containing 1)
- BACE2 (beta-secretase 2)
- INSIG1 (insulin induced gene 1)
- ASH1L (ASH1 like histone lysine methyltransferase)
- MAP4 (microtubule associated protein 4)
- ANKRD11 (ankyrin repeat domain 11)
- ZNF292 (zinc finger protein 292)
- RPS24 (ribosomal protein S24)
- SREBF2 (sterol regulatory element binding transcription factor 2)
- PKM (pyruvate kinase M1/2)
